Organism: Homo sapiens
Source: Enrichr library LINCS L1000 Chem Pert
Set type: genes differentially expressed after treatment with a drug or compound
Resource: https://clue.io/

Up-regulated or higher (40):
ABCC6, ABI2, ACTB, AGPAT1, AKAP13, ANGPT2, BAHCC1, CASP6, CAST, CELSR1, CENPN, CPNE6, CREM, CRYGA, CRYGB, CSNK1E, CSNK1G1, CYP2A7, DDB2, DOCK9, DPY19L2P2, DTNA, EHD3, GABBR2, GAPDH,
GTSE1, GYPA, HAVCR1, IFNA2, KNOP1, LDAH, MIF, PAK4, PGRMC1, PNLIPRP2, PSMC3IP, TM9SF3, TMEM97, VIPAS39, WASHC3

Down-regulated or lower (45):
ABHD5, ACO2, ACTL7A, AFF1, AGK, ALMS1, APOC4, APOD, ARSD, ASGR2, ASH1L, ATOX1, ATP2C1, ATP6V0A1, BCAN, BRCA2, C1orf56, C6orf62, CAMK2B, CES2, CFHR4, COL6A2, CR2, CRTAP, DNAJC4,
DOCK6, GALR2, HEMK1, HNRNPM, HTR1A, IDH2, IFNGR1, IL12A, ITGA8, NOX1, NPAS1, NPAS2, OR10J1, PIGV, PRB1, RAB27A, RFC2, SGCB, SLC19A4P, ZNF232

Gene set: CPC009 VCAP 6H-clopidogrel-10.0
